Gene set: CPC017 ASC 24H-pd 407824-10.0
Species: Homo sapiens
Database: Enrichr library LINCS L1000 Chem Pert
Set type: genes differentially expressed after treatment with a drug or compound
Resource: https://clue.io/

Up-regulated or higher (72):
ALOX5AP, APEH, APMAP, ASRGL1, ATP6V0E1, ATP6V1E1, C5, CACNA1D, CACNA1I, CCL18, CDC14B, CNOT7, DBH, DCAF10, DDB1, DECR2, DEFB1, DICER1, DTNA, DTX2, ENTREP3, ESR1, FAM234B, FERMT2, FOXC2,
GFRA3, GRIK1, GTF2E2, H2BC8, HADHA, HAVCR1, HLA-DRA, HSPA1L, IDH3A, IFNGR1, IL21R, IQGAP1, IRS4, ITGBL1, KDM4A, KDM4B, LMF1, MTMR7, MVB12B, MYC, NBR1, NR4A1, NRL, NRXN3, NTRK2,
P2RY14, P2RY2, PLPP1, PNLIPRP2, PPFIBP2, PPIA, RBCK1, SLC27A3, SPDEF, TACC2, TAPBPL, TATDN2, TBC1D1, TBX10, TCP10L, TDRD3, TMEM230, TNFAIP8, TRIM13, UBQLN2, UBR7, ZKSCAN5

Down-regulated or lower (82):
- ADAM28 (ADAM metallopeptidase domain 28)
- ADGRB3 (adhesion G protein-coupled receptor B3)
- ADH1B (alcohol dehydrogenase 1B (class I), beta polypeptide)
- ADRB2 (adrenoceptor beta 2)
- AGL (amylo-alpha-1,6-glucosidase and 4-alpha-glucanotransferase)
- AKR1C1 (aldo-keto reductase family 1 member C1)
- AMACR (alpha-methylacyl-CoA racemase)
- AP4S1 (adaptor related protein complex 4 subunit sigma 1)
- APC2 (APC regulator of Wnt signaling pathway 2)
- APOC4 (apolipoprotein C4)
- ARRB2 (arrestin beta 2)
- ASGR2 (asialoglycoprotein receptor 2)
- ATP5MJ (ATP synthase membrane subunit j)
- ATP6V0E2 (ATPase H+ transporting V0 subunit e2)
- BABAM2 (BRISC and BRCA1 A complex member 2)
- BAD (BCL2 associated agonist of cell death)
- BBX (BBX high mobility group box domain containing)
- BFAR (bifunctional apoptosis regulator)
- BHLHE40 (basic helix-loop-helix family member e40)
- BRCA2 (BRCA2 DNA repair associated)
- C19orf53 (chromosome 19 open reading frame 53)
- CALCOCO1 (calcium binding and coiled-coil domain 1)
- CALM1 (calmodulin 1)
- CALR (calreticulin)
- CALY (calcyon neuron specific vesicular protein)
- CAMK2B (calcium/calmodulin dependent protein kinase II beta)
- CAPNS1 (calpain small subunit 1)
- CCDC33 (coiled-coil domain containing 33)
- CCDC40 (coiled-coil domain 40 molecular ruler complex subunit)
- CD40 (CD40 molecule)
- CFAP410 (cilia and flagella associated protein 410)
- CHRNA5 (cholinergic receptor nicotinic alpha 5 subunit)
- CLEC7A (C-type lectin domain containing 7A)
- COPE (coat protein complex I subunit epsilon)
- CPNE6 (copine 6)
- CR2 (complement C3d receptor 2)
- CTDSPL (CTD small phosphatase like)
- DAXX (death domain associated protein)
- DCPS (decapping enzyme, scavenger)
- DTNB (dystrobrevin beta)
- EFCAB14 (EF-hand calcium binding domain 14)
- EIF5A (eukaryotic translation initiation factor 5A)
- ESRRA (estrogen related receptor alpha)
- ESS2 (ess-2 spliceosome associated protein)
- EVA1B (eva-1 homolog B)
- FMO2 (flavin containing dimethylaniline monoxygenase 2)
- FOXD2 (forkhead box D2)
- FOXG1 (forkhead box G1)
- GADD45B (growth arrest and DNA damage inducible beta)
- GFI1B (growth factor independent 1B transcriptional repressor)
- GGA1 (golgi associated, gamma adaptin ear containing, ARF binding protein 1)
- GHR (growth hormone receptor)
- GINS1 (GINS complex subunit 1)
- GRN (granulin precursor)
- H1-1 (H1.1 linker histone, cluster member)
- HCG4 (HLA complex group 4)
- HELLS (helicase, lymphoid specific)
- HELZ (helicase with zinc finger)
- HMGCS1 (3-hydroxy-3-methylglutaryl-CoA synthase 1)
- IFNA2 (interferon alpha 2)
- JMJD6 (jumonji domain containing 6, arginine demethylase and lysine hydroxylase)
- LSR (lipolysis stimulated lipoprotein receptor)
- MYL9 (myosin light chain 9)
- NALF2 (NALCN channel auxiliary factor 2)
- NGRN (neugrin, neurite outgrowth associated)
- NIBAN1 (niban apoptosis regulator 1)
- NKAPD1 (NKAP domain containing 1)
- NRCAM (neuronal cell adhesion molecule)
- OXCT1 (3-oxoacid CoA-transferase 1)
- PRKACA (protein kinase cAMP-activated catalytic subunit alpha)
- PRKAR1A (protein kinase cAMP-dependent type I regulatory subunit alpha)
- PRKAR1B (protein kinase cAMP-dependent type I regulatory subunit beta)
- RETREG2 (reticulophagy regulator family member 2)
- RFX5 (regulatory factor X5)
- RPS6KA1 (ribosomal protein S6 kinase A1)
- SPP1 (secreted phosphoprotein 1)
- SPX (spexin hormone)
- SSBP2 (single stranded DNA binding protein 2)
- ST3GAL5 (ST3 beta-galactoside alpha-2,3-sialyltransferase 5)
- STAT5B (signal transducer and activator of transcription 5B)
- TIMM17B (translocase of inner mitochondrial membrane 17B)
- YJU2 (YJU2 splicing factor homolog)
